Organism: Homo sapiens
Source: Harmonizome dataset LINCS L1000 CMAP Signatures of Differentially Expressed Genes for Small Molecules
Set type: small molecule perturbation
Association: gene-small molecule associations by differential expression of gene following small molecule perturbation
Measurement: gene expression by L1000 assay

Increased expression (110):
- ZNF91 (zinc finger protein 91)
- CD2AP (CD2 associated protein)
- HEPH (hephaestin)
- MAN1A1 (mannosidase alpha class 1A member 1)
- JCHAIN (joining chain of multimeric IgA and IgM)
- CD52 (CD52 molecule)
- DNAJB2 (DnaJ heat shock protein family (Hsp40) member B2)
- PELI1 (pellino E3 ubiquitin protein ligase 1)
- VTCN1 (V-set domain containing T cell activation inhibitor 1)
- COL6A2 (collagen type VI alpha 2 chain)
- AZGP1 (alpha-2-glycoprotein 1, zinc-binding)
- COL10A1 (collagen type X alpha 1 chain)
- MMP3 (matrix metallopeptidase 3)
- DEPP1 (DEPP autophagy regulator 1)
- PMAIP1 (phorbol-12-myristate-13-acetate-induced protein 1)
- PTGS2 (prostaglandin-endoperoxide synthase 2)
- CRELD2 (CRELD disulfide isomerase 2)
- NCF2 (neutrophil cytosolic factor 2)
- MT1E (metallothionein 1E)
- CLGN (calmegin)
- 1060P11.3
- CRISPLD2 (cysteine rich secretory protein LCCL domain containing 2)
- TSC22D3 (TSC22 domain family member 3)
- GAS6 (growth arrest specific 6)
- COL8A2 (collagen type VIII alpha 2 chain)
- GABRP (gamma-aminobutyric acid type A receptor subunit pi)
- NFIL3 (nuclear factor, interleukin 3 regulated)
- GADD45A (growth arrest and DNA damage inducible alpha)
- SLC2A3 (solute carrier family 2 member 3)
- ADIRF (adipogenesis regulatory factor)
- TSPYL5 (TSPY like 5)
- HERPUD1 (homocysteine inducible ER protein with ubiquitin like domain 1)
- PLEKHF2 (pleckstrin homology and FYVE domain containing 2)
- MT1M (metallothionein 1M)
- COL1A1 (collagen type I alpha 1 chain)
- ISG20 (interferon stimulated exonuclease gene 20)
- BEX4 (brain expressed X-linked 4)
- CHORDC1 (cysteine and histidine rich domain containing 1)
- HSPA6 (heat shock protein family A (Hsp70) member 6)
- G0S2 (G0/G1 switch 2)
- CTSK (cathepsin K)
- DNAJB9 (DnaJ heat shock protein family (Hsp40) member B9)
- GADD45B (growth arrest and DNA damage inducible beta)
- HLA-DQA1 (major histocompatibility complex, class II, DQ alpha 1)
- CHI3L1 (chitinase 3 like 1)
- H2BC8 (H2B clustered histone 8)
- BAG3 (BAG cochaperone 3)
- GABPB1 (GA binding protein transcription factor subunit beta 1)
- KLK5 (kallikrein related peptidase 5)
- CHIC2 (cysteine rich hydrophobic domain 2)
- MMP11 (matrix metallopeptidase 11)
- ARG2 (arginase 2)
- SPINK1 (serine peptidase inhibitor Kazal type 1)
- ALCAM (activated leukocyte cell adhesion molecule)
- MT1F (metallothionein 1F)
- SPATS2L (spermatogenesis associated serine rich 2 like)
- UPP1 (uridine phosphorylase 1)
- GPM6B (glycoprotein M6B)
- VEGFA (vascular endothelial growth factor A)
- CADM1 (cell adhesion molecule 1)
- DDIT4 (DNA damage inducible transcript 4)
- ANPEP (alanyl aminopeptidase, membrane)
- ASS1 (argininosuccinate synthase 1)
- HLA-DQB1 (major histocompatibility complex, class II, DQ beta 1)
- COL11A1 (collagen type XI alpha 1 chain)
- HSP90AB1 (heat shock protein 90 alpha family class B member 1)
- CD9 (CD9 molecule)
- ATF3 (activating transcription factor 3)
- MT1X (metallothionein 1X)
- GABBR2 (gamma-aminobutyric acid type B receptor subunit 2)
- SLC1A4 (solute carrier family 1 member 4)
- EPAS1 (endothelial PAS domain protein 1)
- HSPH1 (heat shock protein family H (Hsp110) member 1)
- XBP1 (X-box binding protein 1)
- LGR5 (leucine rich repeat containing G protein-coupled receptor 5)
- SLC7A11 (solute carrier family 7 member 11)
- PSAT1 (phosphoserine aminotransferase 1)
- RBM7 (RNA binding motif protein 7)
- OLFM4 (olfactomedin 4)
- SPOCK1 (SPARC (osteonectin), cwcv and kazal like domains proteoglycan 1)
- MPO (myeloperoxidase)
- DNAJB1 (DnaJ heat shock protein family (Hsp40) member B1)
- SLC5A6 (solute carrier family 5 member 6)
- CEBPG (CCAAT enhancer binding protein gamma)
- DDIT3 (DNA damage inducible transcript 3)
- GAB2 (GRB2 associated binding protein 2)
- CD55 (CD55 molecule (Cromer blood group))
- CDKN1A (cyclin dependent kinase inhibitor 1A)
- COMP (cartilage oligomeric matrix protein)
- BTG3 (BTG anti-proliferation factor 3)
- INHBA (inhibin subunit beta A)
- CPE (carboxypeptidase E)
- CLC (Charcot-Leyden crystal galectin)
- BCL6 (BCL6 transcription repressor)
- GAGE3
- HLA-DRA (major histocompatibility complex, class II, DR alpha)
- SAT1 (spermidine/spermine N1-acetyltransferase 1)
- HMOX1 (heme oxygenase 1)
- MT1G (metallothionein 1G)
- DENND1B (DENN domain containing 1B)
- P4HA2 (prolyl 4-hydroxylase subunit alpha 2)
- UBXN4 (UBX domain protein 4)
- MME (membrane metalloendopeptidase)
- MMP1 (matrix metallopeptidase 1)
- CYP4B1 (cytochrome P450 family 4 subfamily B member 1)
- MICAL2 (microtubule associated monooxygenase, calponin and LIM domain containing 2)
- IPO13 (importin 13)
- BCL2L13 (BCL2 like 13)
- PDE2A (phosphodiesterase 2A)
- BTG1 (BTG anti-proliferation factor 1)

Decreased expression (52):
AGR2, AKR1B10, ALDH1A1, ALDH1A3, ALDH3A1, ASPH, CA12, CCNA2, CCNF, CTSC, DNAJC12, DPH2, GNAS, GPX3, GRWD1, IGFBP4, JPT1, KIF20A, LAMB1, LAMC1, MYD88, NFIB, NUP62, PGD, PGM1,
PIP4K2B, PITX1, PLK1, PRSS23, PXMP2, RARRES1, RBP1, RFC2, RHOBTB3, SCEL, SLC39A8, SLCO1B3, SMAD3, SMARCA1, SOX11, SPRR1B, ST3GAL5, SUV39H1, TGM2, THSD7A, TM4SF1, TNS3, TRIM16, TSKU, TSPAN3,
UPK1B, WWTR1

Gene list: BRD-A40431293_-666_A549_6.0_h_10.0_um
